Notch Inhibitor Lipopolysaccharide-Stimulated Presence GSE114020 1
Mus musculus, Enrichr library RNAseq Automatic GEO Signatures Mouse

Study: GSE114020
Set type: genes differentially expressed between conditions of a GEO RNA-seq study

Up-regulated or higher (250):
Renbp, Rragc, Lat2, Oasl2, Gclm, H2-K1, Plxna1, Ms4a7, H2-Oa, Lgals9, Lrp12, Prdx1, Aqp9, C3, Nr1h3, Egr1, Cmpk2, Bri3, St3gal5, Cipc, Nars1, Bst2, Fpr2, Gdf15, Serpinb9,
Grina, Ier3, Arrdc4, Cd52, Adra1a, Trib3, Mgat4b, Acsl1, Arl11, H2-M2, Psmb8, Anxa4, Tor3a, Plpp1, Kdr, Psmd8, Mcoln2, Acox3, Mt2, Csf3r, Stx2, Dtnbp1, Kynu, Comtd1, Procr,
Edem2, Ifnb1, Lmo4, Hgsnat, Bid, Aldh18a1, Nos2, Ifi35, Usb1, Shmt2, Hsd17b10, F10, Gla, Ndrg4, P2rx4, Krtcap2, Slc39a7, Pnp, Ppia, Cfb, Gpr162, Clec4e, Pck2, Mink1, Asns,
Atf4, Enpp4, Fabp3, Aars1, Ccrl2, Lst1, Msmo1, Insl6, Oas1g, Ms4a4c, Arl14ep, Stard4, Dusp28, Gtpbp2, Psmb7, Xaf1, Cstb, Dnase1l3, Mars1, C1s1, Ptges, Tbca, Atp6v0c, Ddit3, C1ra,
Ncoa4, Id3, Cyba, Ninj1, Pttg1, Il15ra, Amdhd2, Csrp1, Vim, Fabp5, Isg20, Mfsd12, Uqcrq, Krit1, Neu1, Syngr1, Rfc2, Ftl1, Isg15, Wdr91, Hvcn1, Plin2, Plxnd1, Serpina3g, Phgdh,
Hmox1, Atp6v0d1, Uap1l1, Gstm1, Psmb5, Gsr, Phlpp1, Ghitm, Cst7, Vwf, Dcbld2, Gdpd1, Tgtp1, Calhm6, Slc49a3, Cxcl10, Pla2g7, Aoah, Irf7, Psat1, Pgm5, Ran, Ly6i, Ccl5, Stxbp5,
Clcn7, Lgals3, Nhsl3, Trim30d, Eif5a, Slfn4, Tent5c, Gars1, Atp6v1g1, Rnaseh2b, Oas1a, Htatip2, Bltp3a, H2-Q6, Tapbp, Esd, Fth1, Gpnmb, Msrb1, Anpep, Atp6v0e, Atp1b3, Capg, Atp6v1c1, Prdx5,
Rmdn3, Sod2, Phyh, Slc38a7, Fam20c, Ifi44, Psmb6, Hmgcs1, Cd63, Ifit1, Slc31a2, Sars1, Srd5a3, Rbx1, Ralgds, Vav1, Hpse, Cd82, Blvrb, Tecpr1, Tpi1, Tma16, Ifit3, Mmp14, Usp18,
Ube2l6, Abhd16a, Slc7a5, Yars1, Cxcl9, Nfe2l1, H2-T22, Oasl1, Psmb10, Mthfd2, Trex1, Ctsz, Hspa9, Idi1, 1600014C10Rik, Ubd, Slc1a4, Atf5, Slamf8, Rnasek, Slc2a6, Htra2, Hax1, Rasgrp1, Plcl2,
Hcar2, Plaat3, Nrp2, Cox17, Cxcl11, Pde4dip, H2-Q4, Slc3a2, Atp6v1f, Akr1a1, Il12rb1, Vat1, Rsad2, Ass1, Mif, Cars1, Hmga1, Soat1, Insig1, Saa3, Tmem140, Rsrp1, Gbp6, Ldlr, Psme2

Down-regulated or lower (250):
Dusp5, Errfi1, Glrx, Rrm2, Tgm2, Lgmn, Nrp1, Heatr5a, Anln, Slc37a2, Plaur, Spred2, Dab2, Camk1d, Lair1, Cd72, Cttnbp2nl, Abcc3, Ccna2, Rel, Itpr1, Mideas, Olfm1, Nlrp1c-ps, Tubb6,
Plcg2, Wdfy3, Bin2, Stk40, Stmn1, Itpkb, Bcl2l11, Sgms1, Emb, Havcr2, Srgn, Lmnb1, Lrp1, Psd3, Itgav, Ccnd1, Slk, Kdm7a, Mfsd6, Lpcat1, Kif20a, Atp7a, Macf1, Il10ra, Niban1,
Akna, Cd9, Atp8b4, Spata13, Serpine1, Trib1, Chd7, Gsn, Fcgr4, Nusap1, Nr4a2, Adgre5, Atrx, Man2b1, Rcan1, 2510009E07Rik, Swap70, Kif23, Exoc4, Dusp1, Top2b, Cdk19, Zfp36l1, Dusp2, Tlr8,
Hdac9, Gbp2b, Mapk6, Ptprj, Hgf, Il1b, Clec9a, Akap13, Ly86, Skil, Abcg1, Kdm6b, Il1a, Lmna, Siglec1, Top2a, Dpy19l1, Kctd12, Ccr2, Lpl, Cyfip1, Capn2, Naaa, Ccl9, Kcna3,
Zfp516, Il6ra, Cd83, Prkar2a, Zswim6, Lyn, Noct, Fnbp1l, Slc6a6, Vsir, Zc3h12a, Ckap2l, Ndrg1, Prc1, Flna, Adam8, Smchd1, Mxd4, Myo1g, Pclaf, Slamf9, Rab11fip1, Thbs1, Ifngr1, Arhgef6,
Prpf8, Fosl2, Lrrfip1, Fmnl1, Herc2, Cish, Adcy7, Cd36, Arih2, Plek, Rnf145, Top1, Pvr, Prag1, Ptbp1, Cenpe, Nlrp3, Itga6, Fbxo11, Irf4, Dock8, Asph, Dennd5a, Arl4c, Kif11,
Arl5b, Lcp1, Actn1, Cyth4, Slc9a9, Rin2, Itga4, Hip1, Filip1l, Slc39a10, Neurl3, Dennd4a, Tlr13, Antxr2, Fam107b, Sde2, Ubr5, Itgb2, Gvin3, Arhgap4, Mcm7, Pdgfb, Myadm, Itgam, Cd44,
Tbxas1, Pip4k2a, Pros1, Plxdc2, Atxn7l1, Jak2, Plec, Fhl3, C3ar1, Itgb5, Ncor2, Mrc1, Cxcl1, Il10, Smc2, Cux1, Abca1, Mxi1, Sla, Apbb1ip, Fosb, Baz1a, Slc8a1, Ccr5, Mef2c,
Pdlim5, Ell2, Atp2b1, Cfh, Dok2, Ephx1, Frmd4b, Tgfbr1, Msr1, Pygl, Nfam1, Nr4a1, Tacc1, Prrg4, Plekhg2, Ccnb2, Mef2a, Cdc42ep4, Ctsc, Mbtd1, Pde4b, Ankrd44, Med12, Fcgr3, Aff1,
Alox5ap, Ticam1, Nckap1l, Clec7a, Stap1, Rrm1, Tnip3, P2ry6, Jmjd1c, Gatm, Arap3, Picalm, Nr4a3, Myc, Abcb4, Mcm6, Hivep1, Rnf150, Selenop, Pik3ap1, Clcf1, Bach1, Ikzf1, Glg1, Iqgap1
